# ABHD17C

Organism: Homo sapiens
Source: CM4AI KOLF21J CRISPRi Gene Perturbation Atlas, Harmonizome

Up-regulated genes (246):
PLB1, WFDC1, BHMT2, OTOP3, GGACT, RNF17, HDGFL3, ALDH3B1, OSBPL11, OPALIN, TAS2R3, POP5, HLF, OR6B1, SLC2A5, BTBD16, PTGFR, DNAJB13, SLC46A2, PLP1, DDC, STAB2, TRPT1, EMX2, NPPA,
LRRD1, EDDM3B, SIX2, SLC26A1, SLC9A2, AMER3, IL12RB1, NOTCH2NLR, TBX18, CHRNA6, DSG3, C1QL2, DTNBP1, TLCD3A, VENTX, SQOR, IFI27L1, PRSS33, GNG13, SNX5, BPNT2, TNFSF18, STARD6, FNDC1, PSMA8,
PDZD9, ISLR, STOML3, CD70, MRPS15, TNFSF13, CCL28, MAP1LC3C, MUC7, GFAP, LYRM1, DEXI, SPRR2F, ITGA8, SLC17A3, POU3F2, ZNF875, TMEM40, CBR3, EMP1, POSTN, ACKR2, ACYP2, CUL2, PDGFRL,
PALM, TLR1, STX11, PGR, TMEM235, MYH2, PRPH2, L3MBTL3, HRH4, IGF2, GRP, ITGB7, FGF10, SSTR1, SYT12, PERM1, DYNAP, TGM3, ABCG4, HTR3C, LRRC55, SCGB1A1, NOL4L, GRK1, POF1B,
HNF1A, C15orf62, CHCT1, SPAG8, MYBL1, HGFAC, GALNT5, TP53I3, SLC35G6, GCOM1, ADGRG1, ARSF, CATSPERH, GPR3, PCDHB13, ROBO4, TWIST1, TNFRSF11B, HTR2A, DOCK6, GDNF, IL3, ADAM7, CALHM3, BNIP3,
TOMM7, TMPRSS11E, SREBF2, CLDN14, UGT2B17, SCG2, LOC124900192, SYT15, PCDH8, FHIP2A, SKOR2, SAXO5, IL2RA, TMEM71, OR13G1, GLOD5, PRXL2C, CIMAP1C, MOCS3, ACOD1, OSR2, LARP1B, ZSCAN29, FAF1, SPATA22,
SLC6A7, MEX3D, CLEC7A, CCR8, NPIPA8, FNDC7, CEMP1, C8B, RUFY2, KLHL1, SPOCK2, BFSP2, AQP1, ISLR2, FAM25A, PROX2, LBP, TRPV5, IL12A, FMO2, HMGB4, CLEC18A, METAP1D, NOP56, SLC35A3,
HOXB3, CD200R1, HAND1, PRSS41, C1orf141, RERGL, KPNA1, FGF16, PLVAP, CNTN6, CD8B, RNF212, CPO, CXCR4, CDX1, DMP1, CMPK2, C1orf87, SUN3, CAMK1D, SHPRH, CNIH3, A3GALT2, DOK7, PSG3,
MAN2A2, IGFL3, PATE4, BARX2, MAP4K2, XKR3, RGPD3, EGR3, BDKRB2, EQTN, GADL1, MMP20, DNAH2, SERPINB8, HAS1, NUTM2A, RAX, MYOM3, VCPIP1, RRP1B, OXT, ZNF8, MEIOSIN, PRG2, NOG,
GLYAT, GHRH, SLC6A17, OC90, ALLC, TH, ASIC3, SBK3, EVPL, MSH6, LRP4, EGR2, MYEOV, METTL2B, SLC45A4, FOXS1, CDKN3, MAEL, SPMIP1, TBC1D8, ENTREP1
